# MCF7_GSK J1_100nM_24h

Organism: Homo sapiens
Source: Harmonizome dataset Sci-Plex Drug Perturbation Signatures
Set type: drug perturbation
Association: gene-drug perturbation associations by differential expression of gene following drug perturbation
Measurement: gene expression by RNA-seq

GSK J1 100nM perturbation in MCF7 cell line at 24h timepoint (Sci-Plex)

Increased expression (500):
CTSD TPM4 THSD4 LARGE1 VMP1 SLC39A6 KRT8 MSI2 UGDH USP32 RHPN2 UBR5 MALRD1 CDV3 LITAF PPM1D TRIM37 MLPH MYO1E ATXN1 COP1 RGS6 RPS4X RPLP1 ERBB4
BCL2 ZHX3 PSME4 RACK1 ANK3 RPS11 TENM3 RPL15 BMPR2 PARD6B MAP3K1 DSTN SACK1B CAMK2G HSPB1 QRICH1 CORO1B RPL28 APOD PDE8A MYO9A RPL30 TCF12 RPS2 CLDN4
RTN3 CLSTN1 ARFGEF3 PTPRK GAN PLEC PHF21A CUX1 SIPA1L1 PIP5K1A SLTM ENO1 TAPBP ELAPOR1 ANKRD28 MDM2 LARP4B SRGAP1 ARHGEF3 NECAB1 HECTD1 HECTD4 HIF1A RPS5 PPP1R13B
ARF4 MIDEAS UBL4A UBP1 ELOF1 WDR44 ERBB3 SMURF2 RBM47 MLXIP BSG TK1 ENOX2 R3HDM2 ALCAM UGGT2 ARPP19 ARFGEF2 EEF2 ZCCHC7 AGPAT3 NSD1 UBE3A ZNF292 GSPT1
H2AC6 SET BCL2L1 SETD2 POLR2A DAPK3 KMT2C CLDN3 SORT1 LAMP1 AREG PRKCE RNF19A SLC38A10 PPM1E CERS6 ABI2 VAV3 DENND4C S100A11 RPL23A SF3B2 ZKSCAN1 GNB2 MYH9
ANP32B RPS16 AFF1 RAB10 TMEM150C ITPRID2 NOL8 SSBP2 PREX1 SLC25A5 MAPKAP1 TECPR2 SSH2 STARD10 FRS2 SH3BP5 SFXN1 LMBR1 CBR4 EIF2AK2 UBE4A STAU1 USP42 PRAG1 STYXL1
GPHN RPS25 PHIP NOL10 SEPTIN7 WWC3 PTPRF CLEC16A ATAD2B UBE2B AGAP1 PSMD6 MACROD2 SIPA1L3 MRTFB HERC4 SUMF1 PRXL2A ABHD2 MGAT4A FARS2 TUFT1 PDZD8 DHCR7 PJA2
CTNNA1 MIB1 CALM1 NELFCD PPL SPG7 ZFHX3 ELK4 SLC38A2 HNRNPC DENND1A LRP10 GTF3A RPL4 ZMYND8 LMBRD1 PFKFB3 SGCG PPP6R3 TIAM1 NUCKS1 MAPK8 TTC28 TAOK3 DEK
ECHS1 TEAD1 CNNM2 SQLE PGR ZMIZ1 MAP3K2 NOP58 LPCAT1 NFAT5 RAPH1 IL13RA1 HSPA9 LCA5L RPL12 TLE5 EZR RRP1B PCNX1 DNAJB6 PITPNC1 ZFC3H1 UBE2H ACBD3 HEATR1
TMEM127 MTPN BMP7 RAD9A MICU2 LRBA OPHN1 PPP1CA CCNT1 REV3L NBEAL1 ZMYM5 SULT2B1 EP300 EEF1A2 CLCN7 ATP6V0D1 LTBP1 GIT2 JUP IGFBP5 ATP6V1H DDX24 TRIM24 OSGIN2
SCFD1 SH3D19 AK1 MTREX LMNA CAMK2D CTSA SEC61A1 NUP107 PTMS H2AZ1 NEDD9 ANKS1A YTHDF1 TBX2 SENP5 SPINT1 FNBP4 RPL13A UBQLN1 DYNC2I2 LOC102724023 SREBF2 RFWD3 CCT4
FAF1 KYNU MON2 SLC25A25 NSD2 TMEM131 SLC25A16 KPNA4 SERINC5 CLN6 R3HCC1L EVI5 UQCRH RAP1A TXNIP CCAR1 CNOT6L STX12 FAXDC2 YEATS2 PTPN12 RALGAPA1 CSTF1 PAPSS2 MPP3
CCND3 CHPT1 PAWR CROT OCLN MCM7 ZNF518A NDUFB6 ANAPC5 MAPKAPK2 MRS2 KIF21A KDELR1 PTBP2 SPDEF SELENOI MARVELD2 FERMT2 CAMK1D STAT3 DEGS2 SNX29 MDGA2 MARK3 FOS
TGOLN2 LDAH SLC6A14 FAM91A1 OXR1 KAZN LRP6 PPP1CB ZZZ3 BAG3 H3-3B PDE6D USP37 GNAS FBXL20 SCAI HERC1 CHPF PPCDC CMYA5 DPP9 EMB ASAP2 ZC3H14 NDRG3
CD24 TFF3 LSG1 TBC1D22A RABEP1 FREM2 TBC1D9B MAVS XBP1 RPS15A FZD6 SUSD6 MORF4L2 FAF2 RNF138 PBX1 SRP54 DOCK7 VCL LRRC58 TANK PLEKHF2 YIF1B PDLIM5 EBPL
SARS2 RUBCN OS9 ZNF780B EP400 UBXN2A POLR3C RPS6KB1 ITPK1 ATXN7 MAP7 NEK7 LY6E LGALS3BP CNOT2 CREB3L4 LURAP1L IP6K2 RPS27 VEZF1 ZDHHC5 CENPO GOLPH3 OTUB1 FKBP8
RPS18 TUBB4B TPM1 FAM107B DCPH1 CREBBP GLMN MNAT1 SPIDR FGD4 RICTOR EMC4 HNRNPD RPSA GSTZ1 RNPS1 MARVELD3 SENP2 TMEM268 OTUD5 RBM3 TBC1D2B MTHFD1L IPPK RRP36
DNM2 NCAM2 ZC3H7A WDR26 ADGRL1 BRD4 FAM177A1 KCNK1 OSBPL8 VPS13A CRTC1 RPS8 ZFR P4HTM KLC1 SATB2 PRPF3 RPL7 PLCD3 SLC9A2 TBC1D5 TBCK RPS15 POLR2J NXNL2
PPDPF WDR27 MAPK14 MRPL14 ERMP1 VPS13B ZNF438 WWP1 BRAT1 MYBL2 CNNM4 NPRL3 SSR1 ANKRD44 RPL14 USP1 ZNF609 ZNF718 CALCR SERINC1 PRR12 GPR157 MIPOL1 SAV1 PXDN
ARSG RHOBTB3 SLC39A10 HDLBP KRI1 PDCD4 DDR1 CACNG4 ERGIC2 RNF103-CHMP3 CYFIP2 GOLM2 PLPP1 SNX14 NT5C3A TMEM97 ACOD1 COPB1 GIGYF2 PSMD4 MINK1 ST6GALNAC2 HAT1 YWHAG GDE1

Decreased expression (500):
IGF1R WWOX INPP4B PLCB1 TRPS1 GSE1 AGR2 PRR11 LLGL2 GREB1 PABPC1 FZR1 EXOC4 TANC2 JARID2 PPP3CA CYRIB CLTC KRT18 IFI6 BRIP1 MKI67 PKP4 RUNX1 CDC42BPB
GFRA1 ERBIN POTEF ASH1L ZMYM2 ASPM GTF2IRD1 MYOF SKA2 TBL1X SYTL2 HSP90AA1 GRHL2 NRCAM DDX6 CA12 LRRFIP1 THADA AGO2 KPNA2 CMSS1 TRAPPC9 AUTS2 BDP1 GALNT6
EIF4G1 CADM1 CCND1 APLP2 TTC3 LPP PBX3 DST KTN1 CD81 PICALM SLC38A1 PROC CHD7 TUBD1 TPR FGF13 DHDDS MED13L SPPL3 CAND1 MACF1 ANKRD11 SRRM2 TRPM7
RBM39 DCAF7 SRGAP2 DNMBP PRRC2B TYW1 WASF2 PTPRG SIDT1 EVL UVRAG NMD3 MKLN1 TOP2A GMDS CHD6 CSNK1A1 PRKCA PRC1 IDH2 CENPF MAP4 OSBPL10 BCAS4 SMURF1
DNAJC5 IMMP2L EHBP1 XPO1 RRBP1 AHCTF1 USP9X NF1 SLC4A7 ASAP1 CCNF RANBP17 COMMD10 ACACA RPL35 EFNA5 DHCR24 TMOD3 GPATCH8 TPX2 RALY CKAP5 RPL29 RPLP0 BCAS1
SUCLG2 APBB2 CELSR2 MUSK EPRS1 TAF3 FBXO11 RXRA TPM3 NEBL PCDH7 ILRUN DSCAM TNRC6B KIF4A SVIL ELF2 ROCK1 GATAD2A NUMB HMMR VKORC1 ZC3HAV1 PRPF40A KPNA1
MTSS1 PPP2R2D AURKA INO80 NCOA3 SNX27 AGO3 HNRNPA3 EIF3A PRKRIP1 SLC24A3 XPR1 RPL11 SEPTIN9 MEIS1 SRSF10 EPHA4 SMYD3 SUPT3H KCNK6 NCAPD2 MAP3K9 GNAQ ADIPOR2 CSDE1
EVPL TMEM164 ARHGAP11B ATRNL1 FKBP4 PTBP1 MED27 ESRP1 PUM1 RHOD ARPC2 HLA-E TATDN1 RPS28 TRIR PRKCI CNKSR3 DLGAP3 PPP2R5C ENOSF1 UBAP2 DENR HSP90B1 AP1G1 SRSF11
RCOR1 TBCD DHX9 ADARB1 NIPAL2 MYO1B FOXK1 YWHAE SND1 GLG1 ANKFY1 CANX NDC80 LRP1B C1orf21 TUBA1C PSMA5 ORAI2 MRPS25 PLEKHA5 ASCC3 RASAL2 LDLRAD4 NADSYN1 ADCY1
ZNF652 NSMCE2 TRAP1 ATP8B1 MYO5B SSBP1 AMMECR1 RPL17-C18orf32 MYADM NUDCD1 KIF14 NUP214 EIF2AK1 POLK DHX32 ADAM10 ESYT1 TOP1 CFDP1 NBPF15 ERP44 NCOA2 MAPK6 HUWE1 SLC44A1
ARID1B TMEM178B STK24 BAZ2B SAMD12 VGLL4 NIN RB1CC1 SDK1 FOCAD SHTN1 TMEM64 SLC7A5 CAPRIN1 ECE1 GRN ATXN3 GPATCH2L ZNFX1 ZSWIM6 PRPF40B PLXNA4 CPA6 MCCC2 NDUFAF6
LRRFIP2 DROSHA NHERF1 TMEM59 SYAP1 BAZ2A RABGAP1 DMXL1 HIVEP2 CHURC1-FNTB KAT6B KIF2C RPL36A DDX46 FAM222B POLR1A SLC25A13 HIPK2 STX6 CASZ1 SYCP2 VPS53 RNF13 PBRM1 STK39
ECPAS TAOK1 AKAP13 RSF1 HNRNPU DGKH CFAP44 TBC1D1 KLF12 REEP5 XPO6 SLC37A3 SMG6 LDHA DCP2 RNF38 HNRNPK RPLP2 FMN1 SBNO1 HNRNPR CDK5RAP2 TBC1D9 CAB39 MACROD1
AP4E1 HDGFL3 ERLIN1 AKAP11 SACK1H DIAPH2 POM121C RNF149 COBL DNPEP PIEZO1 CDK6 FAM120B PPIB MBNL3 EIF1 CENPE TCF7L2 ATXN2 SMC1A PTAR1 COQ10B KMT5B DLC1 PPIG
GALNT3 LOC112694756 GULP1 MAP3K3 FCHO2 LMAN2 GATAD2B ATP6V0E1 WDR33 SSR3 NECTIN2 SYNE2 HIBCH CEP55 ZNF331 MREG PNRC1 RBM10 BFAR USP33 RTF2 TMED8 MGAT5 SMARCC2 TRRAP
NSD3 CD59 SCD5 TAC4 SOBP URB1 PTPRS CDC27 THRAP3 PKD1 TGFB2 FHIT UBE2I DLGAP5 KNL1 GPR107 STRN3 ANXA11 HNRNPH1 LDLR RPL3 SLC25A1 ACTL6A ATG101 CAMKMT
CSNK1D SGPP1 CDC25C ALG13 SEM1 TXNL4A C6orf141 RMND1 QRSL1 RRP15 RYK CLASP2 SHANK2 RAB3GAP2 CLCN3 ATP2A3 CMTM4 P4HA1 BRK1 TM9SF3 PPP1R10 TENT4A DLG1 GALK2 HSPA5
KDM4C ARID4B PARN TLK2 RBMX CANT1 AKAP10 TLN1 TROAP SNRPA ATP6AP2 UBB ANKRD46 ATP5MG TM9SF2 NDUFB9 GAPVD1 CHD4 NONO CHD1L SCFD2 TBC1D32 TMBIM6 MEIS2 NUP62
ARB2A MYO5A SUCO ATL2 SETD7 PTEN MAP3K20 NCBP3 MTCL2 KAT7 DYNC1H1 GATA3 CAPN8 MCM3 TAMM41 PRPF39 PSME1 USP6NL CLU IRF2BPL PRLR SWAP70 TOMM40 PCBP2 SIK3
FEZ2 IL10RB ATP5MC1 SDHB GTF3C5 ZFP90 RUVBL1 PABPC4 PSMA7 RGS3 TDG RAB2A XRCC4 ZNF148 EEIG2 ZNF282 N4BP2L2 NCOR2 TMSB4X NOP53 PKN1 NOP56 ECI1 SNX17 MRPS18A
